Organism: Homo sapiens
Source: Harmonizome dataset LINCS L1000 CMAP Signatures of Differentially Expressed Genes for Small Molecules
Set type: small molecule perturbation
Association: gene-small molecule associations by differential expression of gene following small molecule perturbation
Measurement: gene expression by L1000 assay

Increased expression (121):
MN1, SCAND1, SOX2, C14orf132, ERBB3, DEPTOR, SLC67A1, CYFIP2, PPP2R5E, SCD5, ARMCX2, CAPN3, WASF3, CES1, IGFBP5, SFTPD, TRIM22, COLEC12, TXNIP, DYNLT3, TENT5A, IMPDH2, GSN, SFTPC, XYLT1,
SCCPDH, SPATA20, MVP, ARMCX1, GOLGA8B, BMERB1, THBS2, NPDC1, ALDOA, EPS8, OPHN1, NRN1, HTATIP2, TCEAL4, CCP110, ASS1, KLF9, TPD52L1, POLD4, NRCAM, SVIL, TPM2, HNMT, ALDH3A2, ME2,
GSTZ1, CXCL13, TUBA1A, ETV1, GAS6, WDTC1, TIPARP, ETS2, HOXD1, FN1, NIPSNAP1, RPS6KA2, H2BC12, HOOK2, RNF128, LIMCH1, TST, SFTPB, CD55, GREM1, SLC2A3, TIMP3, DUSP10, KDM5B, EMP2,
KCNMA1, BEX1, DUSP6, FGG, CSRP1, CEMIP2, SMYD3, VCAN, LDOC1, FZD7, EML3, OPTN, ACSL5, PAPSS2, TNS1, PNRC1, ORAI3, WAC, PLCB4, GULP1, SLC26A2, CDH11, GBP2, GUSBP3, ETFB,
TSC22D1, SULT1A1, S100A4, EDNRA, TPP1, CYP4B1, CAMK2N1, KRT19, LXN, GOLGA8A, MXI1, OLFM1, ATP9A, IFITM1, PLCB1, BEX4, TSPAN7, 1060P11.3, CST3, BTG1, PRAF2

Decreased expression (58):
ACAA1 ADI1 ALDOB ANPEP ANXA1 ANXA3 ARHGDIB BID BPHL C1orf115 CALML4 CANT1 CDC42 CDC6 CHST15 DPT ECT2 EIF5 ENOPH1 EPHA3 EZR FSCN1 GPRC5C GTSE1 HMOX1
HSPA6 HSPH1 IFI27 ISG15 KIF20A LMO4 LSM5 MLLT11 MME MX1 MYBL2 MYBPC1 NAT1 NCAPD3 NR1H2 PAK1IP1 PBK PLAU PLK1 POLE2 PUDP RGS2 RNF6 RPS6KA1 S100A2
SCGB2A2 SLC16A3 STK17A SYNCRIP TCL1A TCTN1 TNFSF10 TUBB2A

Gene set: BRD-K21025364_NVP-TAE226_A375_24_h_1.11_um
